CPC006 SNUC4 6H-BRD-K31342827-12.12
Homo sapiens, Enrichr library LINCS L1000 Chem Pert

Set type: genes differentially expressed after treatment with a drug or compound
Resource: https://clue.io/

Up-regulated or higher (87):
ACAA2 ACSF2 ADAMTS8 AKAP13 ALG12 APBA1 ARIH1 ATOSB BCL6 BMAL1 BMP10 C11orf71 C1orf35 C1QBP CACYBP CCNB1 CD24 CD52 CD5L CDC14B CDK2AP1 CENPS CIZ1 CLCNKB CLDN15
CLTA COPS7B COPS8 CPN2 CPOX CR2 CYP51A1 DDX31 DLEC1 DNM1L DSP DTNA ENPP1 EPOR ETF1 EYA2 GULP1 H2BC8 HAVCR1 HMOX1 HOXB8 HR44 HTR5A IFNAR1 IL16
IL22RA1 IL6ST ITCH KAT8 KAZALD1 KDM4C KLHL20 KRT31 LILRB3 LMAN1L MAP7 MELK NCK1 NIBAN1 NOTCH1 NPR2 NR0B1 NR0B2 OPLAH PIGF PPP1CA PRCP RASGRP2 SHTN1 SLC14A2
SLC25A46 SRCAP SYNRG TBC1D9 TES TFB2M TMEM106C TRIM13 TRIO UBE3C UBR7 XPO7

Down-regulated or lower (92):
- AAK1 (AP2 associated kinase 1)
- ADAM20 (ADAM metallopeptidase domain 20)
- ADAMTS2 (ADAM metallopeptidase with thrombospondin type 1 motif 2)
- ADCY2 (adenylate cyclase 2)
- AHNAK (AHNAK nucleoprotein)
- AK2 (adenylate kinase 2)
- AKR1C1 (aldo-keto reductase family 1 member C1)
- ALG8 (ALG8 alpha-1,3-glucosyltransferase)
- ANK1 (ankyrin 1)
- ANK2 (ankyrin 2)
- AP3S2 (adaptor related protein complex 3 subunit sigma 2)
- APEH (acylaminoacyl-peptide hydrolase)
- APOF (apolipoprotein F)
- AQP1 (aquaporin 1 (Colton blood group))
- ARHGAP33 (Rho GTPase activating protein 33)
- ARHGAP35 (Rho GTPase activating protein 35)
- ARMC9 (armadillo repeat containing 9)
- ASMT (acetylserotonin O-methyltransferase)
- ATP2A3 (ATPase sarcoplasmic/endoplasmic reticulum Ca2+ transporting 3)
- ATXN7L1 (ataxin 7 like 1)
- AURKA (aurora kinase A)
- BAZ2A (bromodomain adjacent to zinc finger domain 2A)
- BBS4 (Bardet-Biedl syndrome 4)
- BCL10 (BCL10 immune signaling adaptor)
- BEX4 (brain expressed X-linked 4)
- BLK (BLK proto-oncogene, Src family tyrosine kinase)
- CACNA1A (calcium voltage-gated channel subunit alpha1 A)
- CAPN1 (calpain 1)
- CASP10 (caspase 10)
- CCKBR (cholecystokinin B receptor)
- CCL5 (C-C motif chemokine ligand 5)
- CD24 (CD24 molecule)
- CD47 (CD47 molecule)
- CD55 (CD55 molecule (Cromer blood group))
- CDC42 (cell division cycle 42)
- CDC5L (cell division cycle 5 like)
- CLN5 (CLN5 lysosomal BMP synthase)
- CTRB2 (chymotrypsinogen B2)
- CYP3A7 (cytochrome P450 family 3 subfamily A member 7)
- DCTN5 (dynactin subunit 5)
- DFFB (DNA fragmentation factor subunit beta)
- DHX29 (DExH-box helicase 29)
- DHX9 (DExH-box helicase 9)
- DNAH3 (dynein axonemal heavy chain 3)
- DNTTIP2 (deoxynucleotidyltransferase terminal interacting protein 2)
- DOK4 (docking protein 4)
- EFCAB11 (EF-hand calcium binding domain 11)
- EHD1 (EH domain containing 1)
- EHMT1 (euchromatic histone lysine methyltransferase 1)
- EIF1AX (eukaryotic translation initiation factor 1A X-linked)
- EIF4B (eukaryotic translation initiation factor 4B)
- EN1 (engrailed homeobox 1)
- EPAS1 (endothelial PAS domain protein 1)
- FAM149A (family with sequence similarity 149 member A)
- FPGS (folylpolyglutamate synthase)
- GLP1R (glucagon like peptide 1 receptor)
- GNL3L (G protein nucleolar 3 like)
- GPI (glucose-6-phosphate isomerase)
- GPR22 (G protein-coupled receptor 22)
- H1-6 (H1.6 linker histone, cluster member)
- HADH (hydroxyacyl-CoA dehydrogenase)
- HEMK1 (HemK methyltransferase 1, mitochondrial release factors N(5)-glutamine)
- IDE (insulin degrading enzyme)
- IFT122 (intraflagellar transport 122)
- IGF2BP2 (insulin like growth factor 2 mRNA binding protein 2)
- ILK (integrin linked kinase)
- ISYNA1 (inositol-3-phosphate synthase 1)
- ITSN1 (intersectin 1)
- KHDRBS3 (KH RNA binding domain containing, signal transduction associated 3)
- LONP2 (lon peptidase 2, peroxisomal)
- LRRC15 (leucine rich repeat containing 15)
- MRPL44 (mitochondrial ribosomal protein L44)
- OGFRL1 (opioid growth factor receptor like 1)
- PAGR1 (PAXIP1 associated glutamate rich protein 1)
- PAX8 (paired box 8)
- PHGDH (phosphoglycerate dehydrogenase)
- PPAT (phosphoribosyl pyrophosphate amidotransferase)
- PRY (PTPN13 like Y-linked)
- SBSPON (somatomedin B and thrombospondin type 1 domain containing)
- SEC61A2 (SEC61 translocon subunit alpha 2)
- SLC25A16 (solute carrier family 25 member 16)
- SLC27A3 (solute carrier family 27 member 3)
- SMAD3 (SMAD family member 3)
- SMYD3 (SET and MYND domain containing 3)
- STX1A (syntaxin 1A)
- TNK2 (tyrosine kinase non receptor 2)
- TRIM3 (tripartite motif containing 3)
- TWF2 (twinfilin actin binding protein 2)
- ZNF862 (zinc finger protein 862)
- ZSCAN12 (zinc finger and SCAN domain containing 12)
- ZSCAN16 (zinc finger and SCAN domain containing 16)
- ZYX (zyxin)
